# Lhx1 NULL MUTATION - Ablation mouse GSE4230 sample 776

Organism: Mus musculus
Source: Enrichr library Gene Perturbations from GEO
Set type: genes differentially expressed after knockdown, knockout, mutation or overexpression of the named gene
Resource: http://www.ncbi.nlm.nih.gov/geo/

Up-regulated or higher (188):
Tsc22d1, Ybx3, Pfn1, Marcks, Lgals1, Fscn1, S100a11, Ltbp4, Rps23, Snai2, H19, Nrep, Ddah2, Ppp2r1a, Tgfbi, Rprm, Gm12508, D17H6S56E-5, Selenop, Uba52, Mest, Phlda1, Rpl19, Rps8, Fxyd4,
Fat4, Wnt4, Tuba1b, Fn1, Crym, Rpl31-ps12, LOC100503055, B2m, Sfrp2, Zfp36l1, Hoxc10, Eid1, Ubb-ps, Cd24a, Rpl18a, Ctxn1, Lsp1, Mfap2, Sparcl1, Col16a1, Rps28, Six2, Uncx, Srsf5, A730054J21Rik,
Oaz1, Serpine2, Rpl13, Sparc, Ttyh3, Erdr1x, Pxdn, Olfml3, Gsdmc2, Rbp1, Myl9, Pdgfra, Kctd12, Hba-a2, Ero1a, Mylk, Hbb-b1, Gsdmc, Laptm4a, Tmsb4x, Flna, Fbn2, Rpl32, E430024C06RIK, Rac1,
Mrpl20, Rps5, Igfbp4, 9630010G10Rik, Rplp2, Gm11847, Rpl6, Tril, Macroh2a1, Hmgn2-ps1, Col1a1, Islr, Id4, Ptma, Set, H3f3b, Rps3a1, Jund, Cfh, Plagl1, Snip1, Igf2, Eef1g, Rpl7a, Dtx3,
Pabpn1, Rps26, Cited1, Sfpq, Hmgb1, Tcf21, Col6a3, Trim28, Hnrnpa0, Rpl14-ps1, Penk, Mfap4, Cldn7, Sesn3, Rpl4, Aldh1a2, Mir100hg, Pdcd4, Grb10, Tubb5, Postn, Col3a1, Marcksl1, Cdkn1c, Rps15,
Tmsb10, Rplp0, Id3, Col1a2, U2af2, Npm1, Nr2f1, Fus, Aldh1a3, Pcdhga10, Crisp1, Hnrnpu, Ccl21a, BC094435, Mmp2, Nedd4, Pbx1, Gm8225, Ptn, H1f10, Med18, Zfp503, Akap12, Kif26b, Hsp90ab1,
Actb, Hmgb1l, Armh2, Rps6-ps4, Rpl8, Kdm2b, Cpne1, Stmn1, Cldn11, Ifitm2, Tmem98, Gsdmc4, Arhgdia, Gas1, Pkm, Anp32b, Sprr2f, Pabpc1, H2az1, Mdk, Plet1, Rpl28, Cdh11, Eif3f, Ctnnb1,
Rpl10, Capn6, Wsb1, Ccnd2, Gm5643, Cnn2, Spock2, Flrt2, Mal2, Cic, Cldn4, Rpl7, Selenow

Down-regulated or lower (412):
6230424C14Rik, Aadat, Abcg2, Abhd14b, Abhd17c, Acaa1a, Acaa1b, Acadm, Acadvl, Acat1, Aco2, Acot13, Acsm1, Acsm2, Actn4, Adgrg1, Afp, Akr1a1, Akr7a5, Aldh4a1, Aldh6a1, Aldoa, Aldob, Amn, Anpep,
Dao, Aqp1, Aqp2, Arhgap24, Aspa, Ass1, Atp11a, Atp1a1, Atp1b1, Atp5f1a, Atp5f1b, Atp5f1c, Atp5f1d, Atp5f1e, Atp5mc1, Atp5mc3, Atp5me, Atp5mf, Atp5mj, Atp5mk, Atp5pb, Atp5pd, Atp5pf, Atp5po, Atp6ap2,
Atp6v0c, Atp6v0e, Atp6v1a, Atp6v1d, Atp6v1e1, Atp6v1f, Atp6v1g1, B130021B11Rik, BC031181, Bicc1, Bkgd, Bnip3, Bsg, Ca2, Ca4, Calm2, Calml4, Cav1, Cbr1, Ccdc198, Cdh16, Cdhr5, Chchd1, Chchd10, Chchd2,
Chpt1, Ciao2a, Cisd1, Cks2, Clcnkb, Cldn10, Cldn2, Clrn3, Cltc, Cltrn, Cmbl, Cndp2, Col4a2, Cops9, Cox14, Cox4i1, Cox5a, Cox5b, Cox6a1, Cox6b1, Cox6c, Cox7a2, Cox7c, Cox8a, Coxfa4,
Cryz, Cs, Csad, Csrp2, Scp2, Cth, Cubn, Cyb5a, Cyba, Cyc1, Cyp27b1, Cyp2d26, Cyp2j5, Dbi, Dcxr, Defb1, Dgcr2, Dnajc15, Dpp4, Dusp14, Echs1, Emc2, Enpep, Esd, Etfa,
Etfb, Ezr, Fabp3, Fabp4, Fbp1, Fdx1, Fh1, Fhl1, Fmo1, Folr1, Fstl1, Fth1, Ftl1, Ftl2-ps, Fut9, Fxyd2, Gabarapl1, Galnt11, Gapdh, Gas2, Gatd3a, Gatm, Gcnt1, Gcsh, Ghitm,
Gk, Glrx5, Glud1, Glul, Cycs, Gm10221, Gm16374, Gm3150, Gm4076, Gm6682, Gm6756, Gm8615, Gnai1, Gpc4, Gpi1, Gpx1, Gpx3, Gpx4, Grhpr, Grina, Grpel1, Gsta1, Gsta2, Gstm5, H2ac23,
H2bc13, H2bc22, H2bc4, Hadh, Hadhb, Hao2, Hebp1, Hdc, Hibadh, Higd2a, Hint1, Hint2, Hmgcs1, Hnf4a, Hoxd8, Hsd3b4, Hsp90b1, Hspa5, Hspd1, Hspe1, Idh1, Idh2, Idh3b, Idh3g, Ier3,
Igfbp3, Igfbp7, Itga6, Itgb8, Ivns1abp, Kap, Keg1, Kl, Lactb2, Lamp1, Lamp2, Lamtor5, Ldha, Ldhb, Lgmn, Lgr4, LOC100504952, Lrp2, Lrpap1, Ly6a, Lzts3, Mal, Mccc1, Mcee, Mcfd2,
Mcrip2, Mdh1, Mdh2, Mep1a, Mep1b, Micos10, Mien1, Miox, Mpc1, Mpc2, Mt1, Mt2, Napsa, Nat8f1, Ndrg1, Ndufa1, Ndufa12, Ndufa13, Ndufa2, Ndufa3, Ndufa5, Ndufa6, Ndufa8, Ndufa9, Ndufb10,
Ndufb11, Ndufb2, Ndufb3, Ndufb4c, Ndufb5, Ndufb6, Ndufb7, Ndufb8, Ndufb9, Ndufc1, Ndufc2, Ndufs1, Ndufs3, Ndufs5, Ndufs6, Ndufs7, Ndufs8, Ndufv2, Ndufv3, Neat1, Nherf1, Nme2, Nop10, Nphs2, Npnt,
Nudt4, Oxct1, P4hb, Pah, Pcbd1, Pck1, Pdha1, Pdhb, Pdzk1, Pdzk1ip1, Pgam1, Ggt1, Pgk1, Phgdh, Phldb2, Phyh, Picalm, Pla1a, Plscr2, Podxl, Prdx1, Prdx3, Prdx5, Prss8, Psma4,
Psmb5, Psmb7, Psmd3, Pth1r, Qdpr, Rab11a, Rab5c, Rbbp7, Ren1, Retreg1, Rida, Rnaset2a, Rnf128, Romo1, Rpl34, Rpn1, Rps27l, S100g, Sar1b, Sat1, Scd2, Sdc4, Sdhb, Sdhc, Sdhd,
Sec23b, Sec61g, Selenbp1, Sem1, Serpina6, Sfxn1, Sgk1, Spp1, Slc12a1, Slc16a12, Slc17a1, Slc17a3, Slc22a19, Slc22a2, Slc22a6, Slc25a11, Slc25a3, Slc25a4, Slc25a5, Slc27a2, Slc2a2, Slc33a1, Slc34a1, Slc37a4, Slc39a5,
Slc3a1, Slc47a1, Slc5a8, Slc6a13, Slc6a18, Slc7a12, Slc7a9, Smdt1, Smpdl3a, Snhg6, Sod2, Sod3, Sord, Sostdc1, Spink1, Spint2, Spp2, Sqle, Stard10, Stx7, Suclg1, Sult1d1, Tcn2, Timm13, Timm17a,
Timm23, Tinag, Tinagl1, Tkfc, Tmbim6, Tmed2, Tmem147, Tmem150a, Tmem174, Tmem176a, Tmem176b, Tmem256, Tmem52b, Tmprss2, Tomm20, Tomm5, Tpi1, Tst, Ttc36, Ttr, Tuba4a, Tubb2b, Txndc17, Ugt1a10, Ugt2b37,
Umod, Uqcr11, Uqcrb, Uqcrc1, Uqcrc2, Uqcrfs1, Uqcrh, Vdac1, Vdac2, Vil1, Vmp1, Wfdc2

Study: GSE4230
